Organism: Homo sapiens
Source: Harmonizome dataset LINCS L1000 CMAP CRISPR Knockout Consensus Signatures
Set type: gene perturbation
Association: gene-gene associations by differential expression of gene A following perturbation of gene B
Measurement: gene expression by L1000 assay

Increased expression (248):
SLC47A1, NRN1, ADORA2B, PBX1, CLEC2B, TIMM9, MOXD1, CAMK2N1, RPS5, NR2F1, RGCC, ALDH1A2, LTF, SLC5A6, FCER1A, ECI2, CDCA4, CXCL12, SUB1, F2R, CPVL, DHRS3, CST7, LYZ, GZMB,
RPL36, CTNNAL1, ENO2, FCN1, ARG1, TYRP1, HOXB2, CD200, COPS4, MMP12, NUCKS1, CD48, TNC, ITM2A, NR2F2, AP1S2, SELL, FABP7, CDC20, ALDH1A1, PRMT1, CXCL14, LRRC17, DKK1, PEG3,
GJA1, ZEB1, TMEM158, AZF1, CCNA2, HOXB6, PROM1, P2RY14, CYBRD1, DCXR, GPR171, MDFIC, NELL1, EREG, ZBTB18, DPYD, IL2RB, SFRP1, SOX9, EIF3I, TPSAB1, IGFBP4, ZFP36L1, TIPRL, CD302,
CD2, PRKDC, GNAO1, SNX5, IQGAP2, CNN3, PLAGL1, ABCE1, FGL2, POLR2L, NOL11, ELP5, SNRPB, AMD1, PIP5K1B, CADPS2, CDKN3, TSPAN5, ANP32E, GYPC, ADH1B, SERPINE2, COPS7A, TOX, CHI3L1,
UBE2E3, CCR2, RIPOR2, PHB2, NIP7, GUCY1A1, RFC2, AK4, APOBEC3G, SPRY1, SEPTIN9, RAPSN, EMP3, ITK, HLA-DPA1, MRPL58, TFPI, NRGN, ENC1, CHN1, DNASE1L3, FOXG1, ATF1, MARCKSL1, SERBP1,
JCHAIN, PLPP3, GAPDH, GPR65, GEMIN2, BBOX1, CLEC10A, GIMAP4, FAM216A, FBN2, RNASE6, NPM3, DLEU1, IPO5, ANXA6, LGALS2, LDB2, RPL13, NXT1, AUTS2, GIMAP6, CPA3, BCL2, SRPX, HPF1,
BIRC5, SIDT1, SOSTDC1, MSX1, HNRNPA3, HLA-DMB, SET, TRMT5, MMP3, SLC6A8, LOX, SAXO6, SALL1, PRF1, GPM6B, NOC3L, SDHAF3, A2M, ERH, PDZRN3, TMX1, CHEK1, CEACAM8, COMMD10, RUFY3,
ESD, SERPINB9, NSL1, HSD11B1, TLK2, FRZB, HMGN2, PDGFD, STOML2, PTPRZ1, NUDT21, GPR18, IDO1, SAMSN1, EMX2, GREM1, FBXO5, FSTL1, MSL2, THYN1, SRM, REV3L, IFRD2, MRPS27, STOM,
ALDH6A1, CD52, NR3C1, NCK1, IMPA2, POLE2, SMAGP, PLSCR4, RPL29, LPXN, SLC2A4RG, ASRGL1, COL6A3, ADISSP, PCGF2, PKIG, EIF2D, RPL10A, RGS1, AMZ2, GARS1, S100A12, GZMA, WIPF1, SPARC,
ARHGAP15, ENPP2, DYNLL1, SF3B3, TCEA1, SPRY2, TPI1, FBL, FASN, MPHOSPH6, SLC25A11, TYMS, HBB, LHFPL6, SMCHD1, IGF1, GIMAP5, SEC23A, CTSG, SPARCL1, ABHD10, RAD23B, HMBS

Decreased expression (249):
HSPA1A, ASS1, SPR, KRT14, BAG3, CCL20, HSPB8, IFI6, CRYAB, PLAAT3, HTATIP2, IRS2, KRT19, CXCL2, COQ8A, DEPTOR, ISG15, HMOX1, CFB, ITGAV, KRT18, IGF1R, MT1X, CDKN1A, HSPH1,
DNAJC12, PARP12, CXCL5, INHBA, VAMP8, LAMB3, CD9, DHRS2, NEAT1, SGK1, TUFT1, SPINK1, RELB, GPRC5A, BMP2, MX1, RET, TPD52, SLCO3A1, CDH1, MT1M, PAPSS2, CXCL8, CHGB, STK26,
ME1, COL11A1, SLC2A6, LGALS3BP, PHLDA2, SMCO4, ASNS, IFI27, SYBU, NNMT, EFNA1, MYO6, KRT17, GRN, NUDT9, CYP1B1, TRIM29, TENT5A, SMAD3, CSRP1, MAOA, CYBA, ATF3, PERP, NID2,
JUP, CAST, HSPA6, TCIM, KLHL24, RTN2, UPP1, DNAJB2, NRCAM, CD55, TMEM41B, MXI1, FXYD3, DUSP5, AZGP1, DNAJC6, OSBPL2, MFSD1, BTG2, STAT6, TST, S100A11, LYPD1, ARG2, PRUNE2,
GADD45A, NDRG1, SH3TC1, JUNB, NEFH, CES1, IL6, ISG20, SEZ6L2, SLC36A1, MARCHF6, HECA, TSPO, SPRR2B, TJP2, ADGRG2, IFIT1, LYN, S100A10, HTRA1, FZD7, CTSL, RBM47, ADAM10, COL4A1,
BCAS1, HBP1, LRP4, CHAC1, SLPI, ZBED2, SLC1A1, GBA1LP, PKP1, CASP7, ADCY9, H2BC12, HACD3, NMRK1, SCPEP1, TNFRSF10B, GAB2, PLOD3, MYO1B, GBP2, PELI1, TNFAIP3, SCD, TMBIM1, EEF1A2,
CTH, SQLE, MAST4, SYNM, TIPARP, CDIPT, EPCAM, MELK, SAMD9, TPD52L1, IGF2R, XBP1, SPRR3, MT1E, ZMYM2, SIK1, BEX4, SPINT1, NMNAT2, CNOT4, TMEM100, OGA, ARHGEF7, GLA, GPX3,
TUBA4A, PTP4A3, MAP7, KCNJ16, ZNF706, DNM1L, EMP2, QPCT, GPR137B, PHGDH, LCP1, WDR45, RNF128, ESRP1, CLDN7, COCH, PDK4, GATA6, MAP4K4, TDRD7, S100P, MSMB, OAS1, MLLT11, DSP,
PLXND1, ELF4, IDH1, CNPY3, NSDHL, MVP, OGT, VGLL4, SLC12A2, GCNT3, ATP6AP1, ITSN2, TACC2, SH3YL1, KRT16, UCP2, SC5D, NEU1, SOWAHC, MAP1LC3B, LRPAP1, BCAP31, ADCY1, CSTA, C3,
THBS3, EFR3A, ITIH5, TNFSF10, CHST15, DEFB1, P4HA2, KLK10, SFN, FN1, FZD5, THBS2, ATP9A, PGBD5, AOPEP, DNAJB1, PIK3IP1, IDI1, IFI44L, AMIGO2, JAG1, AKR1C2, CD81, KIAA0040

Gene set: GTPBP4
GTP binding protein 4. GTP-binding proteins are GTPases and function as molecular switches that can flip between two states: active, when GTP is bound, and inactive, when GDP is bound. 'Active' in this context usually means that the molecule acts as a signal to trigger other events in the cell. When an extracellular ligand binds to a G-protein-linked receptor, the receptor changes its conformation and switches on the trimeric G proteins that associate with it by causing them to eject their GDP and replace it with GTP. The switch is turned off when the G protein hydrolyzes its own bound GTP, converting it back to GDP. But before that occurs, the active protein has an opportunity to diffuse away from the receptor and deliver its message for a prolonged period to its downstream target. [provided by RefSeq, Jul 2008] (NCBI Entrez Gene Database, 23560)
Link: https://ncbi.nlm.nih.gov/gene/23560
